Organism: Homo sapiens
Source: Harmonizome dataset Tahoe Therapeutics Tahoe 100M Perturbation Atlas
Set type: drug perturbation
Association: gene-drug perturbation associations by differential expression of gene following drug perturbation
Measurement: gene expression by RNA-seq

Increased expression (100):
FN1, NRG1, HMGA2, GAPDH, TMSB10, STC2, CYP1B1, HIPK2, EXT1, EFNA5, SFTPA2, CDH11, ASPH, LIMCH1, GLIS3, TMEM156, PHLDA1, AEBP2, HLA-B, AKAP12, AHNAK, NPAS2, LOC112694756, GRB10, ITGA1,
DCBLD2, KCNMA1, FAM20C, ENO2, ARHGAP35, SOX4, FTH1, SYT1, PLCB1, RASAL2, PALLD, LOXL2, SLC35F3, VCL, NTN4, SQSTM1, NDRG1, NRP1, NRIP1, OSMR, PDLIM5, FLNA, PITPNC1, MRPS6, RABGEF1,
BICD1, ERRFI1, RPLP1, CNIH3, FHL2, MT2A, S100A6, MBD5, ABR, NPC1, TNS3, RNF213, FTL, RPL36, RPL23, APBB2, JARID2, TGFA, PRKCA, TENM4, RPS29, EGR1, EGFR, RPS27, MYH9,
ZBTB20, LTBP1, KLHL5, GPC6, DUSP6, RPL37, RPL28, HLA-A, PSD3, ACTG1, SLC5A3, SEPTIN9, AGAP1, IMMP2L, CUX1, PAG1, SLC2A1, IFI16, LOX, RPL31, HPCAL1, RAI14, SLC6A6, NCOA7, TSHZ2

Decreased expression (100):
- NAMPT (nicotinamide phosphoribosyltransferase)
- CXCL8 (C-X-C motif chemokine ligand 8)
- NPM1 (nucleophosmin 1)
- CENPF (centromere protein F)
- HSP90B1 (heat shock protein 90 beta family member 1)
- ERO1A (endoplasmic reticulum oxidoreductase 1 alpha)
- CANX (calnexin)
- RNF145 (ring finger protein 145)
- EPS8 (EGFR pathway substrate 8, signaling adaptor)
- ZNF292 (zinc finger protein 292)
- PABPC1 (poly(A) binding protein cytoplasmic 1)
- RBPJ (recombination signal binding protein for immunoglobulin kappa J region)
- NEK7 (NIMA related kinase 7)
- KMT2E (lysine methyltransferase 2E (inactive))
- WAC (WW domain containing adaptor with coiled-coil)
- SUCO (SUN domain containing ossification factor)
- SPTBN1 (spectrin beta, non-erythrocytic 1)
- FAM13A (family with sequence similarity 13 member A)
- PSMD14 (proteasome 26S subunit, non-ATPase 14)
- RICTOR (RPTOR independent companion of MTOR complex 2)
- HSP90AB1 (heat shock protein 90 alpha family class B member 1)
- UBR5 (ubiquitin protein ligase E3 component n-recognin 5)
- TFG (trafficking from ER to golgi regulator)
- SPAG9 (sperm associated antigen 9)
- FNDC3B (fibronectin type III domain containing 3B)
- ASPM (assembly factor for spindle microtubules)
- TRA2A (transformer 2 alpha homolog)
- RBM39 (RNA binding motif protein 39)
- UBA6 (ubiquitin like modifier activating enzyme 6)
- NUP58 (nucleoporin 58)
- PPP1CB (protein phosphatase 1 catalytic subunit beta)
- CALM2 (calmodulin 2)
- AHR (aryl hydrocarbon receptor)
- NAP1L1 (nucleosome assembly protein 1 like 1)
- HELZ (helicase with zinc finger)
- ANLN (anillin, actin binding protein)
- P4HA1 (prolyl 4-hydroxylase subunit alpha 1)
- DHX15 (DEAH-box helicase 15)
- PTK2 (protein tyrosine kinase 2)
- KTN1 (kinectin 1)
- PTMA (prothymosin alpha)
- TOP2A (DNA topoisomerase II alpha)
- GOLGA4 (golgin A4)
- HNRNPU (heterogeneous nuclear ribonucleoprotein U)
- INSIG2 (insulin induced gene 2)
- MIS18BP1 (MIS18 binding protein 1)
- SOD2 (superoxide dismutase 2)
- TPR (translocated promoter region, nuclear basket protein)
- NUCKS1 (nuclear casein kinase and cyclin dependent kinase substrate 1)
- FXR1 (FMR1 autosomal homolog 1)
- RAD21 (RAD21 cohesin complex component)
- NIPBL (NIPBL cohesin loading factor)
- MAP4K5 (mitogen-activated protein kinase kinase kinase kinase 5)
- GPBP1 (GC-rich promoter binding protein 1)
- PUM2 (pumilio RNA binding family member 2)
- MARCHF6 (membrane associated ring-CH-type finger 6)
- MAP3K2 (mitogen-activated protein kinase kinase kinase 2)
- TENT2 (terminal nucleotidyltransferase 2)
- RHEB (Ras homolog, mTORC1 binding)
- PPP2R2A (protein phosphatase 2 regulatory subunit Balpha)
- ERBIN (erbb2 interacting protein)
- PAPOLA (poly(A) polymerase alpha)
- BIRC3 (baculoviral IAP repeat containing 3)
- RSRC2 (arginine and serine rich coiled-coil 2)
- TXNRD1 (thioredoxin reductase 1)
- WDR45B (WD repeat domain 45B)
- ETNK1 (ethanolamine kinase 1)
- ARL6IP1 (ARL6 interacting reticulophagy regulator 1)
- CD109 (CD109 molecule)
- TAX1BP1 (Tax1 binding protein 1)
- LRRFIP2 (LRR binding FLII interacting protein 2)
- RAB8B (RAB8B, member RAS oncogene family)
- ECT2 (epithelial cell transforming 2)
- ELL2 (elongation factor for RNA polymerase II 2)
- ZMYM2 (zinc finger MYM-type containing 2)
- MAP4K4 (mitogen-activated protein kinase kinase kinase kinase 4)
- NFKB1 (nuclear factor kappa B subunit 1)
- SETD5 (SET domain containing 5)
- RPS2 (ribosomal protein S2)
- RAB3GAP1 (RAB3 GTPase activating protein catalytic subunit 1)
- TPX2 (TPX2 microtubule nucleation factor)
- BTAF1 (B-TFIID TATA-box binding protein associated factor 1)
- RLF (RLF zinc finger)
- SEC23A (SEC23 homolog A, COPII component)
- ACTR2 (actin related protein 2)
- PRPF40A (pre-mRNA processing factor 40A)
- QKI (QKI, KH domain containing RNA binding)
- HNRNPA2B1 (heterogeneous nuclear ribonucleoprotein A2/B1)
- RBM25 (RNA binding motif protein 25)
- RAB1A (RAB1A, member RAS oncogene family)
- HIF1A (hypoxia inducible factor 1 subunit alpha)
- CNOT2 (CCR4-NOT transcription complex subunit 2)
- ANXA5 (annexin A5)
- FHIP1A (FHF complex subunit HOOK interacting protein 1A)
- NCKAP1 (NCK associated protein 1)
- SF3B1 (splicing factor 3b subunit 1)
- AP2B1 (adaptor related protein complex 2 subunit beta 1)
- TRAM1 (translocation associated membrane protein 1)
- TAF1D (TATA-box binding protein associated factor, RNA polymerase I subunit D)
- OGA (O-GlcNAcase)

Gene set: Hexylresorcinol_SW 900
Hexylresorcinol perturbation in SW 900 cell line (Tahoe Therapeutics)
